Organism: Homo sapiens
Source: Harmonizome dataset NIBR DRUG-seq U2OS MoA Box Gene Expression Profiles
Set type: drug perturbation
Association: gene-drug perturbation associations by differential expression of gene following drug perturbation
Measurement: gene expression by RNA-seq

Increased expression (189):
NPC2, ITM2C, UPP1, ATP6V0B, FDPS, MVD, SH3D19, TNNI3, GDF15, FDFT1, ERG28, RPL18A, FTL, SCD, NUPR1, QPRT, HMOX1, CD63, PPDPF, TRIB3, FTH1, DHCR7, SERF2, CCL3, SOAT2,
GPX4, BLVRB, CRYAB, NNMT, TIMP1, PRDX5, NSDHL, UBC, SAA2, CDPF1, SQSTM1, GUK1, SLC3A2, RPL28, SNX8, TMSB10, ACSS2, MGST3, KRT18, DCDC2C, KRT17, ZNHIT1, C19orf33, GABARAP, MT2A,
TMEM97, RNASEK, RABAC1, RPLP2, IER3, FAU, DDIT4, SPHK1, CYSTM1, MFGE8, GLRX, MYL12A, UBA52, RPS15, MICOS13, SLC2A3, SERTAD1, AP1M2, RPL18, SDC4, LAMA1, RPS19, PHLDA2, IGFBP7, CST3,
TBC1D10C, CUTA, C12orf57, RPS18, CLTA, YIF1A, ECI1, COX5B, SELENOM, HMGCS1, TRMT112, KRTAP2-3, RPL19, SFTPA2, RPS9, MRPL13, SMIM29, NDUFB7, SSR4, LCE1C, FADS2, LAMTOR1, EIF4EBP1, RPLP1, SAT2,
PRDM16, PPY, ZNF114, ALDOC, RPL15, TSTD1, TSPO, SH2D5, IFI30, MYL2, IFNGR2, RPL37A, GSTO1, KRT34, SCG5, COX7C, ATP5F1E, PFDN5, RPL31, RPL5, COX6B1, RPL37, PMEPA1, COX8A, TNIP1,
RPL36, OPTN, BAX, BLOC1S1, SPNS1, OCIAD2, UQCR11, IFITM3, RPL23, SF3B6, RNF181, RPS11, PHPT1, MZT2B, SLC30A3, SNRPD2, FKBP2, COPRS, S100A9, ASAH1, UXT, PCYT2, DPM3, COX14, DBI,
CCL4, NDUFA13, CCN2, SURF1, MIEN1, GSTP1, GRN, DMKN, CD9, FAHD2B, VAT1, KIFC3, GRINA, RPL13A, ALKBH7, BEX2, COX4I1, AKR1A1, HDAC5, DDIT3, RNF114, GPNMB, ABHD14B, RPL35, GNAS,
DOK5, NDUFA11, TRAPPC2L, MMAB, PDXK, ROMO1, EGFL7, RPP21, SLC25A37, MYL12B, BCL2A1, DHPS, FASN, IFI27L2

Decreased expression (73):
CPA4, EDN2, DHRS2, PDLIM1, PIF1, ST3GAL2, TUBB, STMN1, GLS2, MARCKSL1, HNRNPA2B1, PCBP1, FLOT1, BIRC5, RRM2, PLK1, JPT1, TPM1, PFDN1, RBM14-RBM4, SF3A1, HNRNPC, HNRNPD, APPBP2, MRFAP1,
KDM1A, SSRP1, KBTBD4, ANAPC7, PTMA, NEIL3, THY1, CALB2, RHNO1, SRSF3, FSTL1, COTL1, EIF3I, CRABP2, COPS3, GPSM2, KRT80, RPS6KB1, ILF3, SNX5, PSRC1, PRAME, ARL6IP1, USP39, YWHAH,
KIF18B, MN1, ELAVL1, ZWINT, BUB1B, KRT75, HNRNPAB, ZBTB35, SUMO2, GTF3C5, CKAP4, GALNT2, ZMIZ1, RNASE3, KIF2C, DTYMK, TANK, CSE1L, SND1, ZXDC, CKAP5, CBL, COL1A1

Gene set: AA-91-SB25_10uM
Dose=10uM, Nms-P715, Ttk protein kinase inhibitor targeting TTK (Novartis, 44556162)
Link: https://pubchem.ncbi.nlm.nih.gov/compound/44556162
